LJP006 MDAMB231 24H-canertinib-3.33
Homo sapiens, Enrichr library LINCS L1000 Chem Pert

Set type: genes differentially expressed after treatment with a drug or compound
Resource: https://clue.io/

Up-regulated or higher (39):
- AHNAK (AHNAK nucleoprotein)
- AHNAK2 (AHNAK nucleoprotein 2)
- AKR1C1 (aldo-keto reductase family 1 member C1)
- AKR1C2 (aldo-keto reductase family 1 member C2)
- AKR1C3 (aldo-keto reductase family 1 member C3)
- ALDOC (aldolase, fructose-bisphosphate C)
- ARPP19 (cAMP regulated phosphoprotein 19)
- BHLHE41 (basic helix-loop-helix family member e41)
- BST2 (bone marrow stromal cell antigen 2)
- CD55 (CD55 molecule (Cromer blood group))
- CHST15 (carbohydrate sulfotransferase 15)
- DDIT4 (DNA damage inducible transcript 4)
- DPP4 (dipeptidyl peptidase 4)
- ETV1 (ETS variant transcription factor 1)
- GLRX (glutaredoxin)
- HLA-DQA1 (major histocompatibility complex, class II, DQ alpha 1)
- ITPR2 (inositol 1,4,5-trisphosphate receptor type 2)
- KYNU (kynureninase)
- L1CAM (L1 cell adhesion molecule)
- LDLR (low density lipoprotein receptor)
- ME1 (malic enzyme 1)
- MINDY1 (MINDY lysine 48 deubiquitinase 1)
- NEAT1 (nuclear paraspeckle assembly transcript 1)
- NPIPB3 (nuclear pore complex interacting protein family member B3)
- PERP (p53 apoptosis effector related to PMP22)
- PHLDA1 (pleckstrin homology like domain family A member 1)
- PLCB1 (phospholipase C beta 1)
- PODXL (podocalyxin like)
- S100P (S100 calcium binding protein P)
- SCD (stearoyl-CoA desaturase)
- SERINC5 (serine incorporator 5)
- SLPI (secretory leukocyte peptidase inhibitor)
- SPOCK2 (SPARC (osteonectin), cwcv and kazal like domains proteoglycan 2)
- SQSTM1 (sequestosome 1)
- TFPI (tissue factor pathway inhibitor)
- TM7SF2 (transmembrane 7 superfamily member 2)
- TNNT1 (troponin T1, slow skeletal type)
- TPP1 (tripeptidyl peptidase 1)
- VEGFA (vascular endothelial growth factor A)

Down-regulated or lower (17):
- CEACAM5 (CEA cell adhesion molecule 5)
- CNN3 (calponin 3)
- CPE (carboxypeptidase E)
- DSE (dermatan sulfate epimerase)
- FKBP5 (FKBP prolyl isomerase 5)
- HSPA8 (heat shock protein family A (Hsp70) member 8)
- HSPH1 (heat shock protein family H (Hsp110) member 1)
- MUC4 (mucin 4, cell surface associated)
- MYB (MYB proto-oncogene, transcription factor)
- MYBL1 (MYB proto-oncogene like 1)
- PEA15 (proliferation and apoptosis adaptor protein 15)
- SAP30 (Sin3A associated protein 30)
- SERPINE1 (serpin family E member 1)
- SLC15A2 (solute carrier family 15 member 2)
- SPON2 (spondin 2)
- ZBTB18 (zinc finger and BTB domain containing 18)
- ZIC1 (Zic family zinc finger 1)
